Set: Imiquimod (hydrochloride)_HepG2/C3A
Species: Homo sapiens
Database: Harmonizome dataset Tahoe Therapeutics Tahoe 100M Perturbation Atlas
Description: Imiquimod (hydrochloride) perturbation in HepG2/C3A cell line (Tahoe Therapeutics)
Set type: drug perturbation
Association: gene-drug perturbation associations by differential expression of gene following drug perturbation
Measurement: gene expression by RNA-seq

Increased expression (100):
- ERRFI1 (ERBB receptor feedback inhibitor 1)
- FN1 (fibronectin 1)
- SPTBN1 (spectrin beta, non-erythrocytic 1)
- APOB (apolipoprotein B)
- C3 (complement C3)
- EEF2 (eukaryotic translation elongation factor 2)
- FNDC3B (fibronectin type III domain containing 3B)
- SAMD4A (sterile alpha motif domain containing 4A)
- PLOD2 (procollagen-lysine,2-oxoglutarate 5-dioxygenase 2)
- HSP90AB1 (heat shock protein 90 alpha family class B member 1)
- DSPP (dentin sialophosphoprotein)
- RPL3 (ribosomal protein L3)
- NKD1 (NKD inhibitor of Wnt signaling pathway 1)
- MACF1 (microtubule actin crosslinking factor 1)
- SOD2 (superoxide dismutase 2)
- ELL2 (elongation factor for RNA polymerase II 2)
- MYH9 (myosin heavy chain 9)
- SMAD3 (SMAD family member 3)
- ITGB1 (integrin subunit beta 1)
- RALGAPA2 (Ral GTPase activating protein catalytic subunit alpha 2)
- RERE (arginine-glutamic acid dipeptide repeats)
- GPAM (glycerol-3-phosphate acyltransferase, mitochondrial)
- AFDN (afadin, adherens junction formation factor)
- ITGA2 (integrin subunit alpha 2)
- DSCAM (DS cell adhesion molecule)
- FAT1 (FAT atypical cadherin 1)
- LRMDA (leucine rich melanocyte differentiation associated)
- NEDD4L (NEDD4 like E3 ubiquitin protein ligase)
- VCL (vinculin)
- PLCB1 (phospholipase C beta 1)
- EIF3A (eukaryotic translation initiation factor 3 subunit A)
- MDM2 (MDM2 proto-oncogene)
- MALT1 (MALT1 paracaspase)
- ARHGAP9 (Rho GTPase activating protein 9)
- EPAS1 (endothelial PAS domain protein 1)
- UBR4 (ubiquitin protein ligase E3 component n-recognin 4)
- HSPD1 (heat shock protein family D (Hsp60) member 1)
- ABCA5 (ATP binding cassette subfamily A member 5)
- DOCK4 (dedicator of cytokinesis 4)
- VMP1 (vacuole membrane protein 1)
- SHB (SH2 domain containing adaptor protein B)
- MAP4K4 (mitogen-activated protein kinase kinase kinase kinase 4)
- PLEC (plectin)
- TNS1 (tensin 1)
- KIF1B (kinesin family member 1B)
- ZMIZ1 (zinc finger MIZ-type containing 1)
- NCKAP1 (NCK associated protein 1)
- TNFAIP3 (TNF alpha induced protein 3)
- RPL4 (ribosomal protein L4)
- ANO6 (anoctamin 6)
- JAG1 (jagged canonical Notch ligand 1)
- DHFR (dihydrofolate reductase)
- CORO1C (coronin 1C)
- TBC1D8 (TBC1 domain family member 8)
- PDZD8 (PDZ domain containing 8)
- HIF1A (hypoxia inducible factor 1 subunit alpha)
- CFB (complement factor B)
- PEG3 (paternally expressed 3)
- LRRTM4 (leucine rich repeat transmembrane neuronal 4)
- SLC41A2 (solute carrier family 41 member 2)
- HSPA8 (heat shock protein family A (Hsp70) member 8)
- FOXO1 (forkhead box O1)
- CUL3 (cullin 3)
- PAWR (pro-apoptotic WT1 regulator)
- IGF2R (insulin like growth factor 2 receptor)
- FAM107B (family with sequence similarity 107 member B)
- CSNK1A1 (casein kinase 1 alpha 1)
- ABAT (4-aminobutyrate aminotransferase)
- WDFY2 (WD repeat and FYVE domain containing 2)
- MBNL3 (muscleblind like splicing regulator 3)
- SIK3 (SIK family kinase 3)
- TRIO (trio Rho guanine nucleotide exchange factor)
- KDM3A (lysine demethylase 3A)
- HNRNPA2B1 (heterogeneous nuclear ribonucleoprotein A2/B1)
- ATXN1 (ataxin 1)
- TOP1 (DNA topoisomerase I)
- SORL1 (sortilin related receptor 1)
- NPM1 (nucleophosmin 1)
- ITGB5 (integrin subunit beta 5)
- HIVEP2 (HIVEP zinc finger 2)
- ABTB3 (ankyrin repeat and BTB domain containing 3)
- PCBP2 (poly(rC) binding protein 2)
- DIAPH1 (diaphanous related formin 1)
- MRTFA (myocardin related transcription factor A)
- NFAT5 (nuclear factor of activated T cells 5)
- HLF (HLF transcription factor, PAR bZIP family member)
- ANXA5 (annexin A5)
- FOXO3 (forkhead box O3)
- JAK1 (Janus kinase 1)
- KIF5B (kinesin family member 5B)
- SVIL (supervillin)
- SRRM1 (serine and arginine repetitive matrix 1)
- EXT1 (exostosin glycosyltransferase 1)
- SKIL (SKI like proto-oncogene)
- ABCA1 (ATP binding cassette subfamily A member 1)
- ACTR3 (actin related protein 3)
- MAN1A1 (mannosidase alpha class 1A member 1)
- HDLBP (high density lipoprotein binding protein)
- FERMT2 (FERM domain containing kindlin 2)
- NCOA4 (nuclear receptor coactivator 4)

Decreased expression (100):
- IGF2 (insulin like growth factor 2)
- MT2A (metallothionein 2A)
- TPT1 (tumor protein, translationally-controlled 1)
- RPS6 (ribosomal protein S6)
- GAPDH (glyceraldehyde-3-phosphate dehydrogenase)
- AKAP12 (A-kinase anchoring protein 12)
- SERPINA1 (serpin family A member 1)
- RPL37A (ribosomal protein L37a)
- APOA2 (apolipoprotein A2)
- RPLP1 (ribosomal protein lateral stalk subunit P1)
- RPS8 (ribosomal protein S8)
- TMSB10 (thymosin beta 10)
- TIMP1 (TIMP metallopeptidase inhibitor 1)
- RPL35A (ribosomal protein L35a)
- RPL31 (ribosomal protein L31)
- RPL34 (ribosomal protein L34)
- RPL26 (ribosomal protein L26)
- CP (ceruloplasmin)
- MARCKS (myristoylated alanine rich protein kinase C substrate)
- FTL (ferritin light chain)
- GPC6 (glypican 6)
- RPS19 (ribosomal protein S19)
- GNAS (GNAS complex locus)
- AHSG (alpha 2-HS glycoprotein)
- APOA1 (apolipoprotein A1)
- AMBP (alpha-1-microglobulin/bikunin precursor)
- RPL9 (ribosomal protein L9)
- RPL12 (ribosomal protein L12)
- RPS24 (ribosomal protein S24)
- RPLP0 (ribosomal protein lateral stalk subunit P0)
- RPS12 (ribosomal protein S12)
- GMDS (GDP-mannose 4,6-dehydratase)
- APOE (apolipoprotein E)
- RPLP2 (ribosomal protein lateral stalk subunit P2)
- ZBTB20 (zinc finger and BTB domain containing 20)
- RPS14 (ribosomal protein S14)
- RPL36 (ribosomal protein L36)
- EHBP1 (EH domain binding protein 1)
- EIF5B (eukaryotic translation initiation factor 5B)
- RPS21 (ribosomal protein S21)
- RPS27A (ribosomal protein S27a)
- IER3 (immediate early response 3)
- EML4 (EMAP like 4)
- RPS29 (ribosomal protein S29)
- PLIN2 (perilipin 2)
- RPL11 (ribosomal protein L11)
- SERPINE1 (serpin family E member 1)
- RPS3 (ribosomal protein S3)
- FBF1 (Fas binding factor 1)
- FRMD5 (FERM domain containing 5)
- RPL32 (ribosomal protein L32)
- S100A9 (S100 calcium binding protein A9)
- ROCK2 (Rho associated coiled-coil containing protein kinase 2)
- NDRG1 (N-myc downstream regulated 1)
- SCD (stearoyl-CoA desaturase)
- TM4SF1 (transmembrane 4 L six family member 1)
- RPS16 (ribosomal protein S16)
- UBE2D2 (ubiquitin conjugating enzyme E2 D2)
- CST3 (cystatin C)
- RPS25 (ribosomal protein S25)
- MAGI2 (membrane associated guanylate kinase, WW and PDZ domain containing 2)
- ARPC2 (actin related protein 2/3 complex subunit 2)
- HMGA1 (high mobility group AT-hook 1)
- PFN1 (profilin 1)
- ISG15 (ISG15 ubiquitin like modifier)
- P4HB (prolyl 4-hydroxylase subunit beta)
- RPL23 (ribosomal protein L23)
- SOX5 (SRY-box transcription factor 5)
- RPS5 (ribosomal protein S5)
- GPC3 (glypican 3)
- CAMK2N1 (calcium/calmodulin dependent protein kinase II inhibitor 1)
- RAPGEF5 (Rap guanine nucleotide exchange factor 5)
- PABPC1 (poly(A) binding protein cytoplasmic 1)
- RPL17-C18orf32 (RPL17-C18orf32 readthrough)
- IFITM3 (interferon induced transmembrane protein 3)
- ETFB (electron transfer flavoprotein subunit beta)
- RPS10 (ribosomal protein S10)
- IGFBP1 (insulin like growth factor binding protein 1)
- TAX1BP1 (Tax1 binding protein 1)
- APOH (apolipoprotein H)
- STAT1 (signal transducer and activator of transcription 1)
- RPS27 (ribosomal protein S27)
- RBPJ (recombination signal binding protein for immunoglobulin kappa J region)
- ZCCHC7 (zinc finger CCHC-type containing 7)
- TBC1D5 (TBC1 domain family member 5)
- MAML2 (mastermind like transcriptional coactivator 2)
- ITGA1 (integrin subunit alpha 1)
- SCN9A (sodium voltage-gated channel alpha subunit 9)
- AGXT (alanine--glyoxylate aminotransferase)
- ACTG1 (actin gamma 1)
- RPL35 (ribosomal protein L35)
- FAM162A (family with sequence similarity 162 member A)
- SLC38A1 (solute carrier family 38 member 1)
- RPS23 (ribosomal protein S23)
- RPL27 (ribosomal protein L27)
- GCC2 (GRIP and coiled-coil domain containing 2)
- PTMA (prothymosin alpha)
- HMGA2 (high mobility group AT-hook 2)
- RPS17 (ribosomal protein S17)
- NHSL1 (NHS like 1)
